Organism: Homo sapiens
Source: Enrichr library LINCS L1000 Chem Pert
Set type: genes differentially expressed after treatment with a drug or compound
Resource: https://clue.io/

Up-regulated or higher (50):
- AHCY (adenosylhomocysteinase)
- CD44 (CD44 molecule (IN blood group))
- HSD17B11 (hydroxysteroid 17-beta dehydrogenase 11)
- SOCS2 (suppressor of cytokine signaling 2)
- ETV5 (ETS variant transcription factor 5)
- CAMLG (calcium modulating ligand)
- KCNN4 (potassium calcium-activated channel subfamily N member 4)
- SLC25A6 (solute carrier family 25 member 6)
- AMDHD2 (amidohydrolase domain containing 2)
- GPNMB (glycoprotein nmb)
- GPX4 (glutathione peroxidase 4)
- CAST (calpastatin)
- LETMD1 (LETM1 domain containing 1)
- ETHE1 (ETHE1 persulfide dioxygenase)
- ISYNA1 (inositol-3-phosphate synthase 1)
- CDK5RAP3 (CDK5 regulatory subunit associated protein 3)
- LGALS3 (galectin 3)
- ARAP3 (ArfGAP with RhoGAP domain, ankyrin repeat and PH domain 3)
- CDKN2C (cyclin dependent kinase inhibitor 2C)
- CCNB1IP1 (cyclin B1 interacting protein 1)
- YPEL1 (yippee like 1)
- CAMK2N1 (calcium/calmodulin dependent protein kinase II inhibitor 1)
- IRS2 (insulin receptor substrate 2)
- SPSB3 (splA/ryanodine receptor domain and SOCS box containing 3)
- JADE2 (jade family PHD finger 2)
- CXCR4 (C-X-C motif chemokine receptor 4)
- MT1G (metallothionein 1G)
- MAFF (MAF bZIP transcription factor F)
- NOP53 (NOP53 ribosome biogenesis factor)
- ST3GAL5 (ST3 beta-galactoside alpha-2,3-sialyltransferase 5)
- CYBRD1 (cytochrome b reductase 1)
- CA2 (carbonic anhydrase 2)
- MTMR11 (myotubularin related protein 11)
- MMP9 (matrix metallopeptidase 9)
- CHI3L1 (chitinase 3 like 1)
- ARL4C (ARF like GTPase 4C)
- CD55 (CD55 molecule (Cromer blood group))
- TPP1 (tripeptidyl peptidase 1)
- CPT1A (carnitine palmitoyltransferase 1A)
- INSR (insulin receptor)
- RPS6KA5 (ribosomal protein S6 kinase A5)
- GADD45B (growth arrest and DNA damage inducible beta)
- POSTN (periostin)
- VAT1 (vesicle amine transport 1)
- MXI1 (MAX interactor 1, dimerization protein)
- WDR13 (WD repeat domain 13)
- SAT1 (spermidine/spermine N1-acetyltransferase 1)
- POLD4 (DNA polymerase delta 4, accessory subunit)
- CEACAM6 (CEA cell adhesion molecule 6)
- HMGA2 (high mobility group AT-hook 2)

Down-regulated or lower (67):
ABAT, ACSL1, AGT, AKR1B10, ANXA6, BAG2, BNIP3, CCL2, CCL20, CDKN2A, CLN5, CTSC, CXCL5, CXCL8, DBI, DDIT4, DHCR24, DHCR7, EGF, EGLN3, EIF4E, FADS2, FKBP11, GCLM, GSTM3,
HMGCS1, HSPA5, HSPB8, IDI1, IL6ST, INSIG1, KCNJ16, LDLR, LGALS3BP, LRRC59, ME1, MLLT11, MPZL2, MSMO1, MYCBP, NEFH, NHERF1, NNMT, NPR3, P4HA2, PDZK1, PDZK1IP1, PFN2, PGC, PGM1,
PKM, PLOD2, S100A2, SCD, SORD, SQLE, TACSTD2, TBC1D4, TFRC, TMED5, TNC, TNFAIP3, TSLIG3A, TXNDC9, UBE2E1, UCHL3, UFM1

Set: LJP005 HA1E 24H-torin-2-0.12
